# Medroxyprogesterone acetate_HepG2/C3A

Organism: Homo sapiens
Source: Harmonizome dataset Tahoe Therapeutics Tahoe 100M Perturbation Atlas
Set type: drug perturbation
Association: gene-drug perturbation associations by differential expression of gene following drug perturbation
Measurement: gene expression by RNA-seq

Medroxyprogesterone acetate perturbation in HepG2/C3A cell line (Tahoe Therapeutics)

Increased expression (100):
SERPINA1, FN1, IGF2, PLCB1, C3, SERPINE1, IGFBP1, SVIL, ITGA2, EEF1G, EEF2, HIVEP2, TNS1, TGFBI, SAMD4A, GBE1, PTP4A1, GAPDH, LDHA, FTH1, SMAD3, BHLHE40, DHRS2, EPAS1, ERO1A,
CHST15, WAC, PTPN12, BNIP3, CCNL1, TGFBR2, ANXA5, ASAP2, PFKFB4, APLP2, RALGAPA2, PLEKHA1, FLNA, ITPR3, RNF43, SLC2A3, NEDD9, TCIM, CMIP, PHLDA1, WNK1, TNFSF14, LRRTM4, CRLS1, FAT1,
RNF19A, KYNU, KCMF1, KLF10, HP1BP3, AGRN, UBA6, HMGA1, MCL1, HLF, FLNB, ECE1, CYP24A1, NFKBIA, RICTOR, YEATS2, ABCA5, RNASEH2A, NCKAP1, PHC3, TGM2, KDM6B, CELF1, SLC2A1, ITGB5,
EGR1, TNFAIP3, NCOR2, KDM6A, KIF5B, PPARD, ELL, HNRNPM, TRIM24, DOCK5, TRAM1, USP6NL, KDM7A, CCDC88A, PLOD1, DIP2B, MYADM, DCBLD2, PCGF5, LRRC58, HSPA12A, LMTK2, C1D, PKP4, RAD23B

Decreased expression (100):
- AKAP12 (A-kinase anchoring protein 12)
- APOA2 (apolipoprotein A2)
- TMSB10 (thymosin beta 10)
- TPT1 (tumor protein, translationally-controlled 1)
- MT2A (metallothionein 2A)
- EHBP1 (EH domain binding protein 1)
- GPC6 (glypican 6)
- FTL (ferritin light chain)
- RPS24 (ribosomal protein S24)
- GPC3 (glypican 3)
- GMDS (GDP-mannose 4,6-dehydratase)
- DST (dystonin)
- FBF1 (Fas binding factor 1)
- RBM39 (RNA binding motif protein 39)
- APOB (apolipoprotein B)
- APOE (apolipoprotein E)
- RPS12 (ribosomal protein S12)
- RPS6 (ribosomal protein S6)
- FRMD5 (FERM domain containing 5)
- RPS19 (ribosomal protein S19)
- RPS21 (ribosomal protein S21)
- HSPA5 (heat shock protein family A (Hsp70) member 5)
- RPS27A (ribosomal protein S27a)
- RPL31 (ribosomal protein L31)
- RPS8 (ribosomal protein S8)
- VCL (vinculin)
- RERE (arginine-glutamic acid dipeptide repeats)
- TRIM26 (tripartite motif containing 26)
- CP (ceruloplasmin)
- MAML2 (mastermind like transcriptional coactivator 2)
- ZBTB20 (zinc finger and BTB domain containing 20)
- EML4 (EMAP like 4)
- HSP90AB1 (heat shock protein 90 alpha family class B member 1)
- RPL37A (ribosomal protein L37a)
- PTCHD4 (patched domain containing 4)
- RRBP1 (ribosome binding protein 1)
- PTMA (prothymosin alpha)
- PTPRM (protein tyrosine phosphatase receptor type M)
- RPL34 (ribosomal protein L34)
- ACSL4 (acyl-CoA synthetase long chain family member 4)
- TM4SF1 (transmembrane 4 L six family member 1)
- TPM4 (tropomyosin 4)
- HSP90B1 (heat shock protein 90 beta family member 1)
- STAU1 (staufen double-stranded RNA binding protein 1)
- FMNL2 (formin like 2)
- RPL5 (ribosomal protein L5)
- ARL6IP1 (ARL6 interacting reticulophagy regulator 1)
- ZMYND8 (zinc finger MYND-type containing 8)
- STK17A (serine/threonine kinase 17a)
- RPL23 (ribosomal protein L23)
- S100A9 (S100 calcium binding protein A9)
- LPP (LIM domain containing preferred translocation partner in lipoma)
- ATP1B1 (ATPase Na+/K+ transporting subunit beta 1)
- RPL26 (ribosomal protein L26)
- TXNRD1 (thioredoxin reductase 1)
- AHSG (alpha 2-HS glycoprotein)
- ITGB1 (integrin subunit beta 1)
- ASPH (aspartate beta-hydroxylase)
- RPS13 (ribosomal protein S13)
- RPL35A (ribosomal protein L35a)
- MSI2 (musashi RNA binding protein 2)
- RPL32 (ribosomal protein L32)
- AMBP (alpha-1-microglobulin/bikunin precursor)
- AHNAK (AHNAK nucleoprotein)
- ITIH2 (inter-alpha-trypsin inhibitor heavy chain 2)
- RPL11 (ribosomal protein L11)
- CALM2 (calmodulin 2)
- LRMDA (leucine rich melanocyte differentiation associated)
- MAP4 (microtubule associated protein 4)
- PLA2G2A (phospholipase A2 group IIA)
- STAT1 (signal transducer and activator of transcription 1)
- RPLP2 (ribosomal protein lateral stalk subunit P2)
- PTPRK (protein tyrosine phosphatase receptor type K)
- NPM1 (nucleophosmin 1)
- DLC1 (DLC1 Rho GTPase activating protein)
- NPR2 (natriuretic peptide receptor 2)
- RPS3 (ribosomal protein S3)
- SCD (stearoyl-CoA desaturase)
- GNAS (GNAS complex locus)
- ANKRD11 (ankyrin repeat domain 11)
- SESTD1 (SEC14 and spectrin domain containing 1)
- RPS10 (ribosomal protein S10)
- OSBPL10 (oxysterol binding protein like 10)
- RPL19 (ribosomal protein L19)
- NPAS2 (neuronal PAS domain protein 2)
- DHRS3 (dehydrogenase/reductase 3)
- RPLP1 (ribosomal protein lateral stalk subunit P1)
- SCN9A (sodium voltage-gated channel alpha subunit 9)
- SOX5 (SRY-box transcription factor 5)
- TAX1BP1 (Tax1 binding protein 1)
- SQSTM1 (sequestosome 1)
- EIF1 (eukaryotic translation initiation factor 1)
- RPS23 (ribosomal protein S23)
- ITGAV (integrin subunit alpha V)
- RPS29 (ribosomal protein S29)
- PDLIM5 (PDZ and LIM domain 5)
- RAPGEF5 (Rap guanine nucleotide exchange factor 5)
- KDM3A (lysine demethylase 3A)
- CALD1 (caldesmon 1)
- ARID4B (AT-rich interaction domain 4B)
